DPH1
Homo sapiens, Harmonizome dataset CM4AI KOLF21J CRISPRi Gene Perturbation Atlas

diphthamide biosynthesis 1. Diphthamide is a unique posttranslationally modified histidine found only in translation elongation factor-2 (EEF2; MIM 130610). This modification is conserved from archaebacteria to humans and serves as the target for ADP-ribosylation and inactivation of EEF2 by diphtheria toxin (DT) and Pseudomonas exotoxin A. DPH1 is 1 of several enzymes involved in synthesis of diphthamide in EEF2 (Liu et al., 2004 [PubMed 15485916]).[supplied by OMIM, Mar 2008] (NCBI Entrez Gene Database, 1801)

Set type: gene perturbation
Association: gene-gene perturbation associations by differential expression of gene A following perturbation of gene B
Measurement: gene expression by RNA-seq

Increased expression (275):
KASH5, CFAP141, NIM1K, BTN1A1, SLC2A9, SPINK1, PRRT4, P2RY6, DNAH1, CER1, FGF22, ASAH2, TRPM5, GPR37L1, SEZ6L, CD86, LRRC61, SPTBN5, ZNF446, MYL10, FCMR, OTP, GPRC5A, RPAP1, PCDHB1,
SERPINE3, GLUD2, FGL1, KLHL35, WEE2, NTRK1, GJA5, MYBPHL, DNAJC5G, FAM180B, AKR7L, KNG1, CYP2A13, UNC13C, CYP4A11, CXorf65, UNC45B, RFPL3, OTUD6A, CTRC, C3orf22, PARP10, SLC28A2, GMNC, S100A7,
NPIPA7, STOML2, SLC39A4, TAS2R1, OR2AG1, KCNE4, GPR137B, REPS1, MUC5B, PDE7B, PAX9, SLC16A4, EPHX4, BATF, GRIA2, IL2RA, NOTCH2NLB, GBP4, ZAR1, AANAT, SPEM1, TMEM106C, FRG2C, FMO2, SLC2A5,
ANO3, TMPRSS4, PROX2, GNGT2, STING1, SMIM45, CFAP276, TEX13D, CFAP299, DNAAF6, H2BW2, CHCT1, TERB1, MPIG6B, REELD1, H1-6, ASB9, BDKRB1, TSPAN1, IL6, KCNAB3, C1orf162, ULBP1, OR7C1, NXPE2,
GDF9, LGALS7B, LIPF, LIPC, PRB1, SH3TC2, SLC9A3, ARMCX5-GPRASP2, CCDC42, MOV10L1, FOXD4L5, COX8C, LGSN, WNT9B, LRRC71, FAM131C, SBSN, ARMS2, FAM3D, CYP2C19, NBPF8, NTN5, NGB, GFM1, HNRNPL,
CTXN2, PTPN22, OXGR1, PLEKHS1, CIDEA, FCN3, SLC38A3, SLC38A8, SCN3A, EPX, NUTM2F, STMND1, ADGRD1, INPP1, SIAH3, OR56A1, OPRK1, PCDHGA2, KLF9, TDRD10, F2RL2, F2RL3, NPFFR2, NPHS2, PCDHGA7,
LMOD3, ISLR, VWA7, CTAGE15, COL17A1, HCRT, PIH1D2, ISL2, HHATL, CXCR5, SPATA31E1, OR3A1, PTGS2, ITGAX, WFDC11, HPGDS, NPC1L1, APOA1, FOXG1, STOML3, MEIG1, GJC2, CLEC1A, NLRP14, KLLN,
RPEL1, C2orf78, SLC36A2, CYP7A1, SLC22A9, RNASE6, ANGPTL6, ANXA8, PADI1, TGM1, TTC34, SI, TMPRSS15, APOL1, CTRB1, LRRC74B, ATP1A3, CFAP221, IRF4, ADGRF3, PPP1R3E, MXRA5, FBXW2, STAT1, ADGRB1,
CASZ1, SMG5, ZNF839, GFPT2, CDH20, RIC1, CCDC88A, CCDC34, FAM216A, RASD2, NPPC, OVGP1, EBF2, MST1R, C10orf67, PCDHB6, NFE2, DLGAP4, ARL8B, BTBD19, CACNA2D1, PPP2R2B, RREB1, CSF2RA, MPHOSPH8,
MCHR1, ABCC5, PCLO, MRPS11, TTLL9, SPACDR, GPM6A, PLA2G4A, CUEDC2, ADNP, TRERF1, PRKAA1, LLGL2, ADORA1, METTL17, TOX2, ETFBKMT, CAND1, NEXN, DCLK2, DPP8, RHOBTB1, PHIP, STRN3, TMA16,
STMP1, ANKS3, PLCG2, SCLT1, MRPS10, SEC16A, KLHL28, AK4, RERE, UBE3C, SLCO4C1, MRFAP1, ZNF664, JMJD6, MIA2, ETFRF1, RFC2, TMEM115, HIF1A, ARHGAP4, ZNF814, SIL1, VPS9D1, PTEN, DGLUCY

Decreased expression (213):
HEYL, MDH1B, CORIN, ATXN7L2, PADI4, SPMIP8, UCHL3, SLC22A31, VAMP5, CD24, PPM1B, FTH1, RPL3, COA1, ARGLU1, CHRD, AQP3, MGRN1, ZIC3, ZIC1, UTRN, MUSK, DNAI1, CLEC19A, CD101,
CABP4, MEGF6, SLC51B, POTEI, SPINT4, MC5R, FGF23, ST13, ACSM3, CYSRT1, ZNF98, ZNF396, DLEC1, INSIG1, OR6A2, ODAD1, H3-3A, CCNI2, MATCAP2, PIERCE2, TDRD1, HLA-G, FLACC1, RSPH9, RUNDC3B,
LCN10, PPIA, CRYBA4, ZCCHC12, SPI1, ABO, AVP, ANKRD34B, TBC1D5, LRRIQ4, MAD2L2, TMEM269, SEC61A2, TRIM24, BMP4, UBL5, EEF1A1, NUCKS1, PKM, STARD9, RPL7A, HSP90AB1, CKS1B, ABT1, SOX7,
PRELID1, SH3BGRL3, ATP5MC1, POLR2M, ZNF684, KRABD5, TNS1-AS1, PLCB1, SLC27A4, ZSCAN20, RPS14, PPP2R5B, GIPC1, RPS23, BST2, RPS20, RIBC2, GPR183, EIF1AD, BTBD17, TRMT112, C18orf32, RPL13A, DSCAM, LACC1,
ZNF678, ATF4, FEN1, TIMP2, ZMYM5, CWC27, TPM2, LPIN3, HHAT, GDPD4, TRIM6, AP2A2, BEND7, MORN3, RPS21, SEM1, ARHGEF1, ZNF17, NBPF11, RPL41, ADAM9, RAB3B, CCL28, CCDC73, SPEF2,
ALX3, AFTPH, FBXO9, ZC3H10, SLC25A48, UQCRH, KCNIP1, ERN1, BDH1, RPS8, LUC7L3, KCNIP4, CDH1, TOR3A, RPL26, RPL14, EPPK1, DPP4, PPT2, NSD2, PSMD3, DIDO1, ELF3, DPH6, PSMB5,
ZW10, SGK3, RPS19, RNF43, MRPL4, C1orf53, TDRD5, TPT1, SLC24A2, EHMT1, PPP1R15B, SLC17A5, OCIAD2, AMMECR1, VWA2, GNA13, TAF9, HMGXB4, FLT1, CHAF1A, CKB, SNRPN, NIPAL2, PRDX2, STMN1,
PLEKHA5, NLGN4X, SLC25A6, ARHGAP42, FBN3, RPLP1, ACD, MRPL55, ATP5MG, NOTCH2NLA, ABCB8, AZI2, RPL21, CLCN3, IRS2, DNASE2, RPL19, KRT18, EIF5, ERCC5, TMEM98, PSMB10, COL11A1, LRRC4C, ANAPC15,
NCAM2, MLF1, THBS4, WASF3, ERG28, RNMT, CYB5A, GIGYF1, MKRN2OS, SELENOK, ZNF696, KCNQ2, IDO1
